Gene set: Estrogen Receptor-Depended Signatures Estradiol GSE130031 1
Species: Mus musculus
Database: Enrichr library RNAseq Automatic GEO Signatures Mouse
Study: GSE130031
Set type: genes differentially expressed between conditions of a GEO RNA-seq study

Up-regulated or higher (250):
2310022B05Rik, 9430038I01Rik, Ackr3, Acot1, Adamts15, Adamts2, Adamts1, Adamtsl2, Adh1, Adra1a, Afap1l2, Aff1, Alas1, Aldh3b2, Angptl8, Anxa3, Apol6, Aqp5, Asap1, Atl2, Atosa, B2m, B4galt5, Baiap2, Bcl6,
Bicd2, Bmp8a, C1qtnf1, C7, Capn5, Caskin2, Ccl12, Ccn1, Ccn5, Cd209d, Cd34, Cdkn1a, Cerk, Chd9, Clec10a, Clec2d, Cma1, Cmklr1, Colgalt2, Coq10b, Cpa3, Cpn2, Csf1, Ctr9, Cyp26b1,
Cyp2s1, D430019H16Rik, Dcbld2, Dennd2a, Dpep1, Dynlt1-ps1, Ednrb, Egfr, Egr1, Ell, Emc7, Engase, Errfi1, Ets2, Fam78b, Fbxw17, Fgfr3, Fkbp14, Fos, Fosl2, Frmd4b, Fyb2, Gadd45g, Gan, Garre1,
Gas6, Gata6, Gdpd5, Ggt5, Gins2, Glce, Gm12895, Gm12896, Gm16485, Gna13, Gpc3, Gpr146, Gpx3, Greb1, Greb1l, Gse1, Gstt1, Hdgfl2, Herpud1, Heyl, Hif1a, Htra3, Idh1, Il17ra, Il31ra,
Inmt, Irak3, Irf4, Irs1, Isyna1, Itgb3, Itpk1, Jdp2, Krt4, Krt84, Ksr1, Larp6, Lnx2, Lpgat1, Lrg1, Lrig1, Lrrc32, Lrrc41, Lrrc49, Ly6d, Ly6e, Lyve1, Lzts1, Lzts2, Mad2l1,
Mapkapk2, Mark2, Mcpt4, Mgl2, Mgp, Midn, Mlxipl, Mmd2, Mterf4, Mtss2, Myrip, Ninj1, Nlrp3, Nnat, Nol4l, Npr2, Ntrk2, Nudt7, Orm3, Osbpl3, Oxct2a, Pdgfra, Pdk4, Pdxk, Peak1,
Pgr, Phf21b, Pim1, Plekha8, Plekhg3, Plin4, Plin5, Plod2, Plppr3, Plxna1, Pnp, Pnrc1, Pomt1, Pparg, Ppargc1b, Ppp1r15a, Ppp1r15b, Ppp1r1b, Ppp1r3c, Prelp, Prex2, Prkag2, Prodh, Prrx2, Ptbp1,
Pgf, Pwwp2b, Rad18, Ralgds, Ramp2, Rap1gap, Rapgef2, Rasl12, Rhbdf2, RP23-402O17.1, Rybp, S100a3, Sec14l4, Sema4b, Serpinb6a, Serpinf1, Serping1, Sesn2, Shb, Siglec1, Sik1, Six1, Slc16a12, Slc16a9, Slc25a42,
Slc43a1, Slc43a2, Slc5a3, Slc7a5, Sncg, Sned1, Snx5, Socs2, Socs3, Spsb1, St3gal5, St6galnac6, Stat5a, Steap3, Synpo, Tfcp2l1, Tfrc, Tgfbi, Tgm2, Thbs1, Timp3, Timp4, Tiparp, Tlnrd1, Tm6sf1,
Tmem37, Tmem94, Tmt1a, Tnfsf9, Trabd2b, Tram2, Trex2, Trib3, Triobp, Tsku, Tspan18, Ube2v2, Ucp1, Usp31, Usp45, Vasn, Vstm2b, Wfdc2, Wwc2, Ythdf2, Zbtb42, Zfp354c, Zfp92, Zmiz1, Zxdc

Down-regulated or lower (250):
1110002E22Rik 3425401B19Rik 4930519F09Rik 9330159F19Rik Abhd2 Abra Acta1 Actc1 Actn3 Adgrl1 Adipor2 Agps Ak1 Ampd1 Ank1 Apobec2 Areg Art1 Asap3 Asb2 Atp2a1 B3galt2 Bcl9l Bhlhe41 Bin1
Bmf Boc Btn1a1 Ca14 Cacna1g Cacna1s Cacnb1 Cacng1 Camk2a Cap2 Casq1 Cbx4 Ccdc120 Ccnd1 Cd24a Cdh1 Cdon Cemip2 Chsy1 Cish Cited1 Cited2 Ckm Ckmt2 Clca3a1
Clca3a2 Cldn3 Clip4 Cmya5 Col7a1 Cox6a2 Csrp1 Cyp1b1 Dact1 Ddi2 Ddit4l Des Diaph3 Dsp Dtx4 Ednra Elf3 Emid1 Enho Eno3 Epcam Erbb3 Esrp1 Esrp2 Ezr
Fam13a Fam25a Fbxo40 Fgfr2 Fibin Filip1l Foxa1 Frem1 Fsd2 Fzd1 Galnt3 Gart Gata3 Gcnt4 Gm19345 Gm2568 Gm37493 Gm6882 Gm8424 Gpat3 Gpsm2 Hc Hcar2 Hjv Hrc
Hspa1b Hspb6 Htr4 Il33 Inhba Irf6 Irx2 Itih2 Jag1 Jph2 Jsrp1 Kif21a Klhl31 Klhl41 Krt14 Krt18 Krt19 Krt5 Krt7 Krt8 Ktn1 Lad1 Ldb3 Lmod3 Lratd1
Lrig3 Lsp1 Mast3 Mboat1 Mki67 Mllt3 Mllt6 Mlph Mstn Msx2 Muc1 Muc15 Myb Mybpc1 Mybpc2 Mybph Myh1 Myh4 Myl1 Mylk4 Mylpf Myo18b Myom1 Myom2 Myot
Myoz1 Mypn Nabp1 Neb Nmrk2 Nrap Nupr1 Obscn Pak6 Pappa Pard6b Pcdhac2 Pde4dip Pde7a Pdlim3 Pdlim7 Pfkm Pgam2 Phka1 Plekha6 Plekhh2 Plk2 Pls1 Plxnb1 Pof1b
Ppl Ppp1r27 Ppp1r3a Prlr Pstpip1 Ptch2 Ptn Pvalb Pygm Rbfox1 Rgl2 RP23-220F20.2 Rpl3l Runx1t1 Ryr1 Sack1b Scn4a Scn4b Slc12a2 Slc37a4 Slc38a4 Slc5a5 Slc7a2 Smpx Smyd1
Sowahc Sptlc3 Srl Ssrp1 St14 Stc2 Stra6 Svil Synm Synpo2l Sypl2 Tcap Tet1 Tfap2a Tfap2b Tjp3 Tlcd4 Tmc6 Tmem233 Tmem38a Tmem63a Tmod4 Tmprss2 Tnnc2 Tnni2
Tnnt3 Tns4 Tpm1 Tpm2 Trdn Trim29 Trim35 Trim54 Trps1 Ttc6 Ttll10 Ttn Tuba4a Txlnb Upk3a Urah Usp13 Wfdc18 Wnk2 Wwc1 Xirp2 Zfp395 Zfp467 Zfp503 Zfp740
